Gene set: prochlorperazine-1053
Species: Homo sapiens
Database: Enrichr library Old CMAP
Set type: genes differentially expressed after treatment with a drug or compound
Resource: http://www.broadinstitute.org/cmap/

Up-regulated or higher (100):
- AAGAB (alpha and gamma adaptin binding protein)
- AKR1C1 (aldo-keto reductase family 1 member C1)
- AKR1C2 (aldo-keto reductase family 1 member C2)
- AKR1C3 (aldo-keto reductase family 1 member C3)
- AQP3 (aquaporin 3 (Gill blood group))
- ARFGAP3 (ARF GTPase activating protein 3)
- ARMCX1 (armadillo repeat containing X-linked 1)
- ARMCX3 (armadillo repeat containing X-linked 3)
- ARRB1 (arrestin beta 1)
- ASNS (asparagine synthetase (glutamine-hydrolyzing))
- ATF3 (activating transcription factor 3)
- ATXN1 (ataxin 1)
- BET1 (Bet1 golgi vesicular membrane trafficking protein)
- BHLHE40 (basic helix-loop-helix family member e40)
- BMERB1 (bMERB domain containing 1)
- C6orf47 (chromosome 6 open reading frame 47)
- CASP9 (caspase 9)
- CBLB (Cbl proto-oncogene B)
- CCNG2 (cyclin G2)
- CD44 (CD44 molecule (IN blood group))
- CD59 (CD59 molecule (CD59 blood group))
- CGA (glycoprotein hormones, alpha polypeptide)
- CYP1A1 (cytochrome P450 family 1 subfamily A member 1)
- DDIT3 (DNA damage inducible transcript 3)
- DDIT4 (DNA damage inducible transcript 4)
- DDX54 (DEAD-box helicase 54)
- DHCR24 (24-dehydrocholesterol reductase)
- DNAJB9 (DnaJ heat shock protein family (Hsp40) member B9)
- DNAJC12 (DnaJ heat shock protein family (Hsp40) member C12)
- DUSP4 (dual specificity phosphatase 4)
- DUSP5 (dual specificity phosphatase 5)
- EGR1 (early growth response 1)
- ERO1A (endoplasmic reticulum oxidoreductase 1 alpha)
- ETS2 (ETS proto-oncogene 2, transcription factor)
- F2RL1 (F2R like trypsin receptor 1)
- FADS1 (fatty acid desaturase 1)
- FYN (FYN proto-oncogene, Src family tyrosine kinase)
- GADD45A (growth arrest and DNA damage inducible alpha)
- GEM (GTP binding protein overexpressed in skeletal muscle)
- HBP1 (HMG-box transcription factor 1)
- HERPUD1 (homocysteine inducible ER protein with ubiquitin like domain 1)
- HMGCR (3-hydroxy-3-methylglutaryl-CoA reductase)
- HMGCS1 (3-hydroxy-3-methylglutaryl-CoA synthase 1)
- HSD17B7 (hydroxysteroid 17-beta dehydrogenase 7)
- IDI1 (isopentenyl-diphosphate delta isomerase 1)
- IER5 (immediate early response 5)
- IL4R (interleukin 4 receptor)
- INSIG1 (insulin induced gene 1)
- IRS2 (insulin receptor substrate 2)
- ISG20 (interferon stimulated exonuclease gene 20)
- KDM4A (lysine demethylase 4A)
- KIZ (kizuna centrosomal protein)
- KLHL24 (kelch like family member 24)
- LAMA3 (laminin subunit alpha 3)
- LDLR (low density lipoprotein receptor)
- LPIN1 (lipin 1)
- MAFF (MAF bZIP transcription factor F)
- MAP1LC3B (microtubule associated protein 1 light chain 3 beta)
- MBNL2 (muscleblind like splicing regulator 2)
- MSMO1 (methylsterol monooxygenase 1)
- MT1F (metallothionein 1F)
- MT1X (metallothionein 1X)
- MT2A (metallothionein 2A)
- MTM1 (myotubularin 1)
- NEU1 (neuraminidase 1)
- NPC1 (NPC intracellular cholesterol transporter 1)
- OPTN (optineurin)
- PAQR6 (progestin and adipoQ receptor family member 6)
- PHLDA1 (pleckstrin homology like domain family A member 1)
- PINK1 (PTEN induced kinase 1)
- PLPP3 (phospholipid phosphatase 3)
- PMAIP1 (phorbol-12-myristate-13-acetate-induced protein 1)
- PPP1R15A (protein phosphatase 1 regulatory subunit 15A)
- RANBP3 (RAN binding protein 3)
- S100P (S100 calcium binding protein P)
- SAT1 (spermidine/spermine N1-acetyltransferase 1)
- SCML1 (Scm polycomb group protein like 1)
- SFXN3 (sideroflexin 3)
- SHB (SH2 domain containing adaptor protein B)
- SLC17A5 (solute carrier family 17 member 5)
- SLC1A4 (solute carrier family 1 member 4)
- SLC27A6 (solute carrier family 27 member 6)
- SLC38A10 (solute carrier family 38 member 10)
- SLC7A11 (solute carrier family 7 member 11)
- SMAD3 (SMAD family member 3)
- SMPDL3A (sphingomyelin phosphodiesterase acid like 3A)
- SOX4 (SRY-box transcription factor 4)
- SOX9 (SRY-box transcription factor 9)
- SQLE (squalene epoxidase)
- SYNGR3 (synaptogyrin 3)
- TGFBI (transforming growth factor beta induced)
- TNFRSF10B (TNF receptor superfamily member 10b)
- TPST1 (tyrosylprotein sulfotransferase 1)
- TRIB3 (tribbles pseudokinase 3)
- TRIM2 (tripartite motif containing 2)
- VEGFA (vascular endothelial growth factor A)
- WIPI1 (WD repeat domain, phosphoinositide interacting 1)
- YPEL5 (yippee like 5)
- ZBED1 (zinc finger BED-type containing 1)
- ZNF165 (zinc finger protein 165)

Down-regulated or lower (100):
AGBL5, ALG6, AOPEP, ARRB2, ASCC3, ASPSCR1, ATAD5, BRINP3, BRIP1, BTBD3, C1orf115, C1orf56, C5, CCNE2, CDC7, COCH, COG4, CPTP, CYBC1, DCAF16, DET1, DNAJC11, DNM1, EPM2AIP1, ERCC6L,
ERF, EXOSC9, FASTKD5, FBXL14, FBXW12, FKSG49, FLJ34077, FOCAD, FOXC1, GALNS, GHR, GJA1, GLMN, GPALPP1, GTF2H2B, GTF2I, HAUS2, HCFC2, HERC2, HIRIP3, HSPA2, KATNIP, KIAA0232, KLHL27, KMT5A,
LMNB1, LRIF1, LRIG2, MAP4K3, MAT2A, MCM10, METTL16, MFSD12, MLYCD, MRM3, MSANTD2, MTERF3, MTHFS, NEDD4, NMU, NR1D2, ORC1, P2RY2, PCBP4, PCNX4, PIEZO1, PLCG2, PRR15L, PTCD2, PUS7L,
RBM14, RIBC2, ROBO1, RRP9, SECISBP2, SLC16A6, SLC25A10, SLC25A15, SLC25A40, SYNJ2BP, TET3, TMEM164, TOE1, TRAF5, TRMT1L, UBR7, UBXN8, URB2, USP5, WDR3, WDR43, YTHDF2, ZMYM3, ZNF675, ZNF692
